Gene set: GSE233679 5 V 0 NICOTINAMIDE HUMAN
Species: Homo sapiens
Database: Enrichr library RummaGEO DrugPerturbations 2025
Study: GSE233679
Set type: genes differentially expressed after treatment with a drug or compound
Resource: https://rummageo.com/

Up-regulated or higher (1438):
EBF4, NR0B1, MCC, ACHE, COQ10B, PPCS, TNFRSF21, YEATS2, TAMM41, PXMP2, SAMHD1, EPS8L1, CERS2, REEP3, ABI2, SRPX2, PLXNA2, OCEL1, SPG21, TMEM35B, ARFGEF2, IGFBP3, THEMIS2, NRIP1, PACS1,
NOMO2, CFAP221, FAM107A, CLMB, TNFRSF6B, KIAA1755, TTLL11, GATAD1, MICAL2, UGT2A1, TAGLN3, NFE2L3, CFLAR, NINJ1, MAST2, ZRANB1, RUSC2, RAD23A, KLHDC2, TRPM4, BCL2L1, LAMA5, STX11, SEZ6L2, PTPRJ,
THBS2, HMGCS1, SEC31A, BNC1, GSDME, ZFC3H1, FNTA, ZNF512, MPV17, FBXL4, C1orf115, PCBD1, MAPK8IP3, TSPAN14, COL4A5, FAM43B, CHST2, BTN3A1, HSP90B1, CRY2, ERP44, APLN, RDH10, MTMR11, MSN,
ZBTB7A, ERVW-1, ARHGAP4, SLC19A2, NABP1, NTPCR, TRPC1, SUSD2, CAMTA2, BBS2, FYN, DENND2D, NLGN1, AGTRAP, CCND2, IFITM1, PARP14, ACD, ZDHHC9, SPTBN2, PANX2, LAMC2, IRF9, CXCL1, PPM1K,
YBX3, BMAL2, TOB1, SDCBP2, OGFRL1, CDC42EP5, TBX3, OSMR, LPCAT1, BMP2, PDIA3, RNF207, SMIM38, SLC16A6, RARB, MAN2A2, AP1G2, TOX4, PHKA1, RFX8, CST1, ANK3, MACROD1, PEX6, SRGAP1,
SLC25A28, MPZL2, RPRD1B, DSCAM, BLK, TSKU, GPR4, CCDC68, RBM15, POFUT2, LAMA4, AKR1C2, APOL1, RARG, ERMN, GSTO1, C2CD2, EPSTI1, CCDC122, TARBP1, TUT1, UBA7, MST1R, S1PR3, SYT15,
IL13RA1, AKR1C1, SNX19, ZBTB4, BMX, KIAA0319L, PRNP, CCND1, INHBA, SRGAP2, CHCHD10, IL27RA, IL32, NCKAP5, CPM, LOXL4, FOXO6, CAPRIN2, GPR180, NGLY1, P4HA1, PLK2, NPC1, ZUP1, PDLIM3,
NIPA1, TBC1D5, ERG28, GOLGA8B, PPARA, SEC24A, FAM162A, MAMDC2, SMURF2, CCDC50, SLC16A7, CCKBR, YPEL5, ARMC10, BTN3A2, STPG1, PAQR8, TMEM8B, LAPTM4A, ZNF83, NBPF14, NOL3, GOLGA2, SIX4, CFB,
CDC42SE1, FAM20C, ASS1, BCAM, PTGR3, TMTC1, AHCYL1, TM6SF1, AMN1, UPK1A, PSMB9, ADAMTS1, KLF9, CD44, ATP6V0A2, WNK4, SLC6A8, RAB3B, KLHL6, SERINC3, SLC12A6, INSIG1, HERPUD2, MSMO1, OASL,
TOB2, KDSR, RARRES1, CD55, DNAJB9, SGK1, CSNK1E, PSMB8, PACC1, ATP6V0A1, CYBA, NFKBIZ, ADAM23, TRIM56, IL15RA, BHLHE40, DRAM1, IL33, MYO1D, LPIN2, PHLDA1, PIR, FMOD, NSUN7, DGKA,
LRP8, ICAM5, PSG4, TRIM5, DENND3, TRIM22, PDPK1, TSPAN31, PYHIN1, HOOK2, KDELR2, NXNL2, PAWR, KLHL24, ELAPOR1, SUSD6, COL8A2, PHACTR1, RNF19B, LINGO3, EPN2, CKAP4, PRSS23, DDX60, SSH1,
ATOSB, PROCR, PRUNE2, ZC3HAV1L, LRRC8D, SLC48A1, HEATR5A, KHNYN, LIMA1, ATG16L2, PAMR1, CRELD1, ARPC4-TTLL3, PTGIR, HIF3A, EPG5, CARD8, NUCB1, USP49, ABI3BP, IER3, SMAD3, ATL1, LCN6, TALDO1,
HIF1A, ZFP92, FCHSD2, ORAI3, IFI35, PLEKHD1, OAF, RNF24, RABGAP1L, ZNF160, VPREB3, SLC7A11, ADAMTS4, BTAF1, MOCOS, RHBDD1, MAN2A1, CDS2, RHCG, GAA, ABHD14B, HLA-C, MT1A, TRAFD1, FAM163B,
TDRD7, ZFYVE9, LXN, PAPSS2, MORN4, HES5, CLCC1, H1-0, MTHFR, STARD13, POPDC3, SASH1, SLC7A2, SLC6A6, BAZ2A, HES2, RHCE, BCAT2, KCNK6, ZC3H6, TMEM245, LOC102724428, RPS27L, ADIPOR1, NOTCH2NLB,
ITPRIPL2, PDK3, KLF11, GBP4, HMG20A, TNFSF11, SRGAP2B, ATP9A, HNF4G, TSC22D3, SIL1, TNFSF15, AGPAT3, ATXN7, RNF213, KIAA1191, SQSTM1, IL33R, GALNT6, DERL3, RAB11A, VAMP4, TRIM25, FEZ2, ST3GAL3,
IGFBP6, QSOX1, NDNF, RGPD1, MICA, SHROOM4, ANGPT2, ZNF619, VSIG10L, GALNT11, YY1, PLK3, CACNA1C, AHNAK2, CCL20, VDAC1, ZNF382, PITPNM3, B4GALT5, KDELR1, GBE1, CAPN3, SHANK2, HLA-B, RAB18,
EIF5A2, JADE3, IL1RAP, FAM167A, ERN1, GPR139, LGALS9, MOK, UNC50, CCNA1, SH3BP5, HEYL, TSPYL2, CPNE3, SAYSD1, STXBP1, SLITRK4, VMP1, CELF6, EIF4A2, ACTA2, LPAR2, GAN, PGF, SRXN1,
CLEC1B, TMF1, RAP1GAP2, ZKSCAN1, CCN2, ERCC4, UBR4, ACBD3, TFEC, OBSCN, EHD4, TXNRD1, ANKRD27, PSME1, CLDN7, P3H1, NANS, DDX60L, KPNA6, FAM174A, ADGRG6, DDO, KCTD11, SLC6A15, MAGI2,
GMFG, SEC14L2, MGLL, GADD45A, NHSL2, ZNRF1, DOK7, EFEMP1, LEPROT, BCL6, DNAJB5, DYRK3, E2F7, MXD1, DDX17, AKR1B10, SEL1L3, ITGB4, PLSCR1, LMAN1, TRIM21, ARFGAP3, ZNF816-ZNF321P, AGO3, FA2H,
KISS1, CDCP1, B2M, SHISA2, CYP26B1, P2RX4, PTK2B, FLII, SRPX, SFTPA2, KDM5B, OAS1, EGR1, HECTD4, MAGED2, WBP2, POLGARF, DUSP22, DDX3Y, NUMB, CXorf38, CERS4, METTL5, TGM2, NAAA,
SPOCK1, SPIRE1, TUT7, PFKFB3, CPZ, PRSS3, PARP12, TMEM50A, OPLAH, TMEM171, ATP7B, ALDH3A2, CA8, RELB, ZNF33A, NIPAL1, MAFG, HMGN4, ICA1, LRRC3, USP18, GDF15, DNAJC4, MYO5A, CEACAM20,
SLC2A14, HBEGF, PPP1R14A, TYSND1, BTN3A3, LATS2, CXCL12, USP25, ECI2, NPIPB6, ZNF587, ADAMTS18, CDH6, TBC1D20, GSTM4, SPAG9, C6orf89, SHC1, FAM24B, PSMB10, LCP2, NCR3LG1, AMPD3, TIPARP, DUSP6,
GRID1, NAPG, NLRP1, CSGALNACT2, CADPS2, NLRX1, C11orf96, IFIT3, HERC5, VGF, MAP4K4, NEK3, OCRL, TMED4, CLMN, FAM120A, MCRIP2, ANKRD1, NECAP1, DGKG, ESYT2, IRAK2, ROBO2, ACOT13, CLPX,
GALNT18, SSPN, IGFBP7, TERF2IP, ATP1B1, SLC30A7, ATXN2, PEBP4, SNRK, ARRDC2, TCEA3, DHX58, DEAF1, VAMP2, CD68, TRAPPC6B, SERP1, CD46, TMEM132B, MOGS, UQCC1, PIWIL4, ALDH3A1, RCN1, LPCAT4,
SEC24D, IFI6, ARIH1, TNFRSF10B, SPATA17, KCTD13, LOXL2, CORO2A, ALAS1, PRG2, NDRG1, STOM, KDELR3, SDR42E1, AKT3, BRAF, CALCOCO2, C22orf23, ARMCX3, ZSCAN30, ASPH, MICB, TBC1D2B, VEPH1, KLF13,
SLC50A1, OSGIN1, APLP2, IFFO2, UGCG, MYC, GFOD1, CRYL1, OSGIN2, ECE1, CCDC69, ADM, SYNGR2, SAMD8, OS9, MMRN1, CMTM4, QPCTL, ARHGAP23, RAB9B, EPHX1, IL17D, BCAR3, IL7R, GPR107,
PHF1, TAS1R1, ZNF805, SULF1, TNIP1, SPG11, IL1B, KLHL5, NIPAL3, ERFL, GYG1, GLIS2, BDKRB2, NEK9, DGAT2, KIAA0513, CREG1, RUBCN, GK, CYP51A1, CPQ, STC2, TCIM, CCL5, SCO2,
TRIM14, NPTX1, SEC14L1, SCARF1, PAQR5, ADAMTSL4, TIMP1, NIPAL2, EIF2AK4, TIPE3, OGT, HERC3, UBE2A, TMEM45B, PGM3, PFN2, ITGB3, SYNGR3, GCLM, ZMYM2, OXTR, CPEB2, ABCC3, SIPA1L2, TVP23B,
GOLGA3, DNAH1, MMP1, RGMB, RASA4B, IDI1, KANK1, SCG5, TM4SF1, ZNF717, TBC1D2, CDPF1, PHGDH, BCL6B, LY6E, APP, MOB3C, CD82, SLC17A5, GSAP, CD9, PHF10, AK5, ITPKC, CLEC1A,
SCARB1, CERT1, INSIG2, F2RL2, BHLHE41, DESI2, HLA-DRB1, MAOA, CD274, ESM1, KRTAP1-5, EFCAB13, RBMS2, RIGI, NAA80, PKN1, HLA-F, KLHL36, PLSCR4, G0S2, SRGN, ITM2A, BRWD1, GABRA2, HIVEP2,
STK17A, INPP4A, FKBP11, NDEL1, ACSS2, SQLE, MID2, CLIP4, GK5, CCL2, SPTLC2, HOXB4, SLC9A7, AIG1, ZSWIM6, COL4A1, TEF, NIT2, SECTM1, STAT5A, STYX, GPATCH2L, RPS6KA1, ZNF185, PCYOX1L,
POLG2, ISG20, EPB41, UBL4A, HEG1, CFAP54, CCND3, CASP4, BST2, WNT2B, TRNP1, INTS10, FAM20B, EPGN, TTC3, IFT27, ULK2, TM2D1, TMEM125, SQOR, IGF2BP2, CRADD, TGFB2, ERMP1, C10orf88,
CRISPLD2, EVC, KSR2, TAF4B, CDC50A, CA13, PDE4DIP, UNC93B1, HTR1D, STRIP2, PPM1J, SOX8, GCLC, OAS2, DCAF16, CAMLG, INSC, RHBDF2, LNX1, IRGQ, EXOC2, SLC15A4, DEGS2, PCDH10, LACC1,
DYNLT2B, ADAR, SLC1A1, SEMA6D, IFNGR1, TMEM167B, NBEAL2, RRAD, NBPF10, IFIT1, HELZ2, GAL3ST4, PRDX1, NTN4, MXI1, CDR2, MMP14, PRKCSH, SNX31, ADAT2, IGFBP5, TMEM25, ACAD11, TAOK3, MSL1,
UBQLNL, HGSNAT, SERPING1, LRP10, CUL4B, HMGCR, TGDS, ARSD, STX3, SLC2A10, STBD1, CAMKK2, TNFAIP3, BNIP3L, WARS1, PNISR, LHPP, SLC12A8, DYSF, MMP12, LAMB3, SEMA3F, P2RX5, ADAMTSL5, FAHD2B,
MAP2K1, ANKRD29, CDH8, ZSWIM5, DUSP12, RNF145, GRAMD4, RRAGD, HTATIP2, FTL, LGALS3BP, LYPLAL1, NPRL3, DNAAF9, NT5E, USP48, COPS3, MAFF, LILRA6, PDXDC1, PSG6, LMO1, GPR157, KRTAP2-3, ARHGAP26,
S1PR2, LETMD1, COL4A6, HEXA, CDC37L1, DDHD2, TINAGL1, ATF3, ARHGAP24, GRINA, IFITM2, FKBP10, TMEM231, EVC2, SENP5, SHFL, GRAMD1B, GNE, CRACDL, ATRAID, DNAJA4, NCOA3, EML2, SLFN5, TMEM129,
RAB33B, PRCD, SLC35G2, TRIM37, ZNF275, SAMD4A, ANGEL1, UBE2L6, AJAP1, PDLIM1, IDS, MYL12A, RUSF1, AREG, SPRY4, CSF3, C20orf202, PER3, DGLUCY, NLRP4, GCAT, ARRDC4, SHC3, MARCHF3, MYH16,
PRKCE, GABARAPL1, APOC1, IFI44, PTPRF, PTTG1IP, FAM8A1, PSG3, GSTM3, STXBP2, HIP1, TSPO2, JARID2, PRR5L, LTBP4, CRIM1, HMGCL, TMEM120B, ACSL5, TXNDC15, STX16, NEBL, ATF6, TSPAN13, SLC9B2,
MELTF, AEBP1, AOX1, ADGRG1, FYCO1, ADAMTS9, RSPO3, PGM2, APOL3, TRIB1, SNAPC3, SLC14A1, CREB3L2, B4GALT7, PM20D1, XAF1, PRXL2C, FRMPD1, SLTM, SEC22B, LIMD1, TMEM214, EIF2AK2, MARCHF6, AK4,
COL6A3, TAPBP, TNFSF18, CDYL2, LAMC1, SP6, P3H2, GSR, MTSS1, ANGPTL4, SLC16A4, DENND5A, CTSO, DNAJC6, SUSD3, ALOXE3, PRKCH, ZNF337, PARP4, ADCY6, PLA2G4C, PALMD, NAMPT, UBE2R2, PPP3CA,
RNF180, TRPM3, VEGFA, KCNAB2, ZNF121, SERPINB1, CYBRD1, ANKRD33B, RHOH, CD59, CALCOCO1, TXN2, ZNF808, DUSP3, RPS6KL1, NCEH1, HMOX1, SLC25A37, FERMT3, TPK1, DNASE1L1, L3HYPDH, CD47, GPX3, SP100,
IFI44L, APBB2, GALK1, LYST, PORCN, SLC2A3, CDH13, PPP1R3B, CYRIA, TTBK2, TFPI2, RAI14, UBE2H, RAB43, FLNB, MX1, LGMN, CXCL6, CTSS, IFITM3, TNFRSF10A, LMF1, PGGHG, ALS2CL, ALDH1A3,
UNKL, STYXL1, ANAPC16, SACK1G, SPATA18, HIPK2, ABCA3, CSRP1, MGST1, SLC7A14, STAP2, IFI27, KCNE4, TRIM38, PLCG2, GJD3, ZBTB16, APOL6, FBLN7, TBXAS1, RBL2, ENO2, CNNM3, MINAR1, NUCB2,
DAB2, ITPR2, MX2, APOD, ARHGEF28, BAIAP3, CRMP1, RAB5B, ADAMTSL1, SPINT2, RUNX3, TTC17, ENTPD4, MNMIP1, MYEF2, SRSF5, TENM1, TNFSF4, CTSL, ABHD4, MYO6, R3HDM2, HERC6, CBFA2T2, CMIP,
HLA-E, PLAT, MCFD2, LNPEP, TRAM2, AKAP6, ADPRH, LOX, MEAK7, SPINT1, AADAC, ALKBH5, SLC13A3, SH3RF1, ERO1B, ZFP36L1, RNASEK, VLDLR, RELN, TXNDC5, PFKP, ARL10, RASA4, FAM114A1, RNF149,
HS3ST3B1, HHIP, ERLEC1, OGA, SNX25, SPAG4, SGIP1, HTR1B, DYM, PVR, JAK1, CA9, SEC22C, HHEX, ARSA, IFNAR2, SMOC1, TRIM6-TRIM34, APBA1, BID, CXCL10, TTC7B, GLB1, COG6, HCLS1,
NPRL2, ERAP1, HLA-A, CYP27A1, PAPPA, C9orf72, ARL8A, PARP9, ABHD6, MXD4, ICAM1, ZNF662, ATP11A, SLC17A9, APOBEC3G, PPFIA4, KRT86, GTPBP1, ATP1B3, TCAF2, COLEC12, ZNF652, GFPT1, RGL2, NRCAM,
EFL1, EIF2AK1, JAG1, NAT16, SMURF1, SEC14L3, S1PR1, PLEKHB2, PLPP5, WNT5A, PDCD1LG2, TRPC4, F3, TNXB, SLC11A2, WIPI1, TBX19, RBMS3, PPIC, APCDD1L, KRT8, MLPH, KIAA0232, VPS39, GOLGA8A,
OAS3, CDC42EP2, IAH1, DHRS3, SAMD9L, TRANK1, NMT2, NFKB2, ZBTB18, TXNIP, CLDN1, PGM1, SLC41A2, FOXK1, RRM2B, CMAS, PATJ, DNHD1, FKBP1A, RRAS, SLC15A3, ZNFX1, RNASET2, NEDD4L, C1GALT1C1,
ARK2N, NT5M, DCAF10, ST3GAL6, IRF7, LONP2, PTPN7, LARP1B, ALDOC, KIRREL3, QSOX2, PHF11, BTRC, CNTNAP1, RGS11, GPR176, PDIA5, SNCA, CDHR1, AFAP1L1, GID4, HAGHL, MYCT1, ADARB1, XPNPEP2,
PYCR1, LUZP1, B4GAT1, CASP1, PARP10, ITGA5, CYP1B1, FDFT1, ECPAS, HSD11B1, CMPK2, USP42, SLC30A4, PDIA4, IFIH1, SPRYD3, BSDC1, HLA-DOB, IGFBP4, CDK7, PPP1R13L, CALU, KIAA1614, LARS1, ABLIM3,
THBD, CLU, PTPRN2, BMP6, DRAM2, SBSN, TPCN1, GLT8D1, ASAP2, GPRC5A, SIGLEC8, PSG8, IKZF2, TMEM63A, P4HA2, TAPBPL, STAT1, ZFAND3, CYGB, MCL1, UBN1, NAV2, ZNF862, EDEM1, RSPH3,
ARL2BP, PYGL, NQO1, EMC2, DCAF12L1, SAXO4, RBKS, ANXA3, CARD11, MGAT4A, DDIT4L, MAP4K5, DUSP4, SLC16A12, C17orf107, IRAK3, OSBP, PHF24, CGREF1, DUSP5, VPS33B, MROH1, PTGR1, RASSF2, PLA2G12A,
TMEM106A, CIMAP1B, KLK6, SERPINB9, ADPRHL1, DENND6B, MYOM1, TMEM68, MMP23B, TKT, COL4A2, CXCL8, ISG15, TLCD5, CYTL1, SERPINE1, MKNK2, SPATA31H1, LAMB1, RSAD2, FAM131A, GARNL3, ADA2, STAT3, TNFSF8,
NMI, EAF1, STC1, NHSL3, PGAP1, CAPN2, MACF1, RCN3, ACACA, SOD2, SUN1, TBC1D8B, STAT2, RASIP1, TAF12, PINK1, CCNB1IP1, COPG2, PCID2, HPCAL1, PSTPIP2, EXOC8, FLT1, PAPLN, ZNF234,
SPATS2, OPTN, LY75-CD302, PDPN, PDIA6, NR1H2, OCIAD2, PLEKHN1, MBOAT7, NAV3, VASN, PODXL, R3HDML, SCIN, TNIK, ZNF514, GABBR2, NBR1, TNFRSF11B, SORBS2, THSD4, SPCS1, UBE2J1, DTX3L, POMGNT1,
SLC31A1, PDCD4, LIF, XIRP2, JAK3, SLC38A1, SULT1B1, PDGFB, CD93, CDH15, STK24, ZMAT3, PDE4B

Down-regulated or lower (1494):
A2M, AAAS, AADAT, ABCB8, ABCC5, ABCF1, ABL1, ABLIM1, ACAD9, ACE, ACKR3, ACP2, ACSM3, ACTG2, ADAT1, ADAT3, ADD1, ADGRA2, ADGRA3, ADH5, ADI1, ADM5, ADNP, ADPGK, ADSL,
AFAP1L2, AGA, AGFG2, AGO1, AIMP2, AKT1S1, ALDH16A1, ALDH1A1, ALDH1B1, ALDH7A1, ALDH9A1, ALG14, ALYREF, AMIGO2, ANAPC1, ANAPC15, ANKLE2, ANKRD13A, ANKRD35, ANKUB1, ANLN, ANP32A, ANP32B, ANP32E, ANPEP,
ANTXR1, ANXA1, ANXA2, ANXA5, ANXA6, AOPEP, APBB1, APEX1, APH1A, APLNR, APOBEC3B, APPL2, ARHGAP32, ARHGAP33, ARHGAP35, ARHGEF37, ARHGEF39, ARHGEF40, ARID5B, ARL6IP1, ARMC5, ARMH3, ARMH4, ARNT2, ARPC1A,
ARPC2, ARPC4-TTLL3, ASB8, ASDURF, ASF1B, ASH2L, ATAD2, ATAD3B, ATF4, ATIC, ATMIN, ATOH8, ATP2B1, ATP5PB, ATPSCKMT, ATXN7L3B, AUNIP, AURKA, AURKAIP1, AURKB, AUTS2, B3GALT5, B3GLCT, BAG1, BANF1,
BAZ1B, BCAS2, BCL11B, BCL7C, BCL9, BEND3, BEX3, BIRC5, BLM, BMAL1, BNC2, BPGM, BRCA1, BRCA2, BRCC3, BRD4, BRD8, BRIX1, BRMS1L, BTN3A3, BUB1, BUB1B, BUD31, C12orf43, C1QBP,
C1QTNF6, C1QTNF9B, C20orf96, C2CD3, C2orf76, C4orf46, C8orf48, CA12, CACYBP, CALM1, CALM3, CAMK4, CAP1, CAPRIN1, CAPZB, CARMIL1, CASP2, CASP6, CASP8, CASP8AP2, CASS4, CAV1, CAVIN3, CBX1, CBX2,
CCAR1, CCAR2, CCDC134, CCDC137, CCDC138, CCDC150, CCDC171, CCDC3, CCDC34, CCDC59, CCDC80, CCDC89, CCDC97, CCNA2, CCNB1, CCNB2, CCNF, CCT2, CCT3, CCT5, CCT6A, CD2BP2, CD34, CDC123, CDC20,
CDC25A, CDC25C, CDC42EP1, CDC45, CDC6, CDC7, CDCA2, CDCA3, CDCA4, CDCA5, CDCA7, CDCA8, CDK1, CDK11B, CDK2, CDK2AP1, CDK4, CDK5RAP2, CDKN2C, CDT1, CEACAM21, CELF1, CEMIP2, CEND1, CENPA,
CENPE, CENPF, CENPH, CENPI, CENPL, CENPM, CENPN, CENPO, CENPP, CENPS-CORT, CENPU, CENPW, CEP128, CEP15, CEP41, CEP43, CEP55, CFAP184, CFAP20, CHAF1A, CHAF1B, CHCHD3, CHD3, CHN1, CHRNA5,
CHST11, CHST3, CHTOP, CILK1, CIP2A, CIRBP, CITED2, CKAP2, CKAP2L, CKAP5, CKS1B, CKS2, CLMP, CLN3, CLN6, CLSPN, CLTA, CMC2, CMTM3, CNIH3, CNN1, CNN2, CNN3, CNOT9, CNTRL,
COL16A1, COMMD9, COPS3, COQ2, COQ3, COQ7, CORO1A, CORO1C, COX20, CPA4, CPPED1, CPSF3, CPSF4, CPSF6, CPSF7, CREB3L1, CREB3L4, CRTAC1, CRYBG1, CS, CSGALNACT1, CTBP2, CTCF, CTDSP1, CTHRC1,
CTNNB1, CTNNBL1, CTR9, CYB561A3, CYB5D1, CYFIP2, CYTH2, DAB2IP, DAG1, DAXX, DBF4B, DBI, DBN1, DCBLD1, DCC, DCLRE1A, DCLRE1B, DCN, DCTPP1, DDIAS, DDX19B, DDX27, DDX28, DDX39A, DDX39B,
DDX3X, DDX42, DDX46, DDX47, DDX54, DDX55, DENND2B, DEPDC1, DEPDC1B, DEPP1, DGCR8, DHCR24, DHDDS, DHFR, DHFR2, DHX15, DHX57, DHX8, DHX9, DIABLO, DIAPH1, DIAPH3, DIDO1, DIRAS3, DKC1,
DKK2, DLGAP5, DLL4, DMAP1, DNAJA1, DNAJB1, DNAJC11, DNAJC5, DNAJC7, DNAJC8, DNAJC9, DNMT1, DNPEP, DNTTIP1, DOCK9, DOLPP1, DOP1A, DPF3, DPYSL2, DPYSL3, DPYSL4, DRP2, DSCC1, DTD1, DTL,
DTYMK, DUSP10, DUSP12, DYNC1I2, DYNC2I2, DYNLL1, DYNLL2, E2F1, E2F2, E2F3, EARS2, EBNA1BP2, EEF1E1, EFHD2, EFNB2, EHMT2, EID1, EIF2B1, EIF3A, EIF3C, EIF4A1, EIF4EBP2, EIF4G1, EIF4G2, EIF4H,
EIF5, EIF5AL1, ELAVL1, ELOA, ELOC, EME1, EML4, EMP1, EMP2, ENAH, ENC1, ENO1, ENOPH1, ENPP1, ENY2, EPC1, EPHB4, ERCC6L, ERH, ESPL1, ESYT1, ETV5, EXO1, EXOSC2, EXOSC3,
EXOSC8, EXOSC9, EXTL2, EYA2, EZH2, FAABTP, FABP4, FABP5, FADD, FAF2, FAHD1, FAM110D, FAM111B, FAM120B, FAM124B, FAM131B, FAM13A, FAM13B, FAM168B, FAM180A, FANCA, FANCD2, FANCE, FANCG, FANCI,
FARS2, FBN1, FBXL7, FBXO5, FBXO9, FEN1, FERMT2, FFAR4, FGGY, FIRRM, FKBP3, FKBP4, FLRT2, FLVCR2, FMN1, FN3KRP, FNBP1L, FOSL2, FOXC2, FOXD1, FOXM1, FOXP1, FRG1, FUS, FUT8,
FXN, FZD1, FZD7, GALNT15, GAP43, GASK1B, GATB, GCSH, GDAP1, GDF11, GDF3, GFOD2, GIMAP1, GIMAP4, GIMAP5, GIMAP6, GIMAP7, GIMAP8, GINS1, GINS2, GINS3, GINS4, GJA4, GJA5, GJD3,
GLE1, GLI1, GLI2, GLIPR1, GLMN, GLOD4, GLT8D2, GLYAT, GLYR1, GMNN, GMPPB, GNA14, GNL1, GNL3L, GOLIM4, GPATCH4, GPIHBP1, GPM6B, GPR27, GPRIN3, GPS2, GPT2, GRB10, GRIA1, GRWD1,
GSPT2, GSTCD, GTF3A, GTF3C2, GTF3C5, GTF3C6, GTSE1, H2AX, H2AZ1, H2AZ2, H3-3B, H3C7, H6PD, HARS1, HAT1, HAUS5, HAUS8, HDAC1, HDAC2, HDAC3, HDDC2, HDGF, HELLS, HEXIM1, HIRIP3,
HIVEP3, HJURP, HLX, HMCN1, HMGB3, HMGN1, HMGN2, HMMR, HNRNPA0, HNRNPA1, HNRNPA2B1, HNRNPA3, HNRNPAB, HNRNPC, HNRNPD, HNRNPDL, HNRNPF, HNRNPH1, HNRNPH2, HNRNPH3, HNRNPK, HNRNPL, HNRNPM, HNRNPR, HNRNPU,
HNRNPUL1, HNRNPUL2, HOMER2, HOXA3, HOXB2, HOXB6, HOXB7, HRAS, HRNR, HROB, HS3ST3A1, HS6ST1, HSP90AA1, HSP90AB1, HSPA8, HSPA9, HSPB1, HSPB8, HSPD1, HSPE1, HSPH1, HTATSF1, HYLS1, ICMT, ID2,
IDH1, IFT46, IFT52, IGF2R, ILF2, ILF3, ILKAP, INCENP, INPP5A, INPP5K, INSR, INTS4, IPO4, IPO5, IPO9, IQGAP3, IRAG1, IRS1, ISG20L2, ITGB1BP1, ITGB3BP, ITGB8, ITGBL1, JADE1, JAKMIP2,
JAM3, JDP2, JPT1, JPT2, JUP, KAT7, KBTBD4, KCNJ8, KCNMA1, KCNN4, KCTD10, KCTD3, KDM1A, KDM2B, KDR, KHDRBS1, KHSRP, KIAA1549L, KIF11, KIF14, KIF15, KIF18A, KIF18B, KIF20A, KIF21B,
KIF22, KIF23, KIF24, KIF2C, KIF3B, KIF4A, KIF5C, KIFC1, KIRREL1, KLF4, KLLN, KNSTRN, KPNA2, KPNB1, KRT10, KXD1, LAMA2, LAMTOR1, LANCL2, LARP6, LAS1L, LCMT2, LDB2, LDHB, LEO1,
LFNG, LIMCH1, LIN9, LMBR1, LMLN, LMNB1, LMNB2, LMO2, LMO7, LOC102724560, LPAR1, LPAR6, LPCAT3, LRIG1, LRIG3, LRP3, LRP6, LRR1, LRRC17, LRRC32, LRRC4, LRRC59, LRRTM2, LSAMP, LSG1,
LSM3, LSR, LTBP1, LTV1, LYVE1, M6PR, MACROH2A1, MACROH2A2, MAD1L1, MAD2L1, MAF, MAGEF1, MAGOHB, MAML3, MAN1A1, MAP1B, MAP2K6, MAP3K7CL, MAP6D1, MAPK9, MARCKS, MARCKSL1, MASTL, MAT2A, MCM10,
MCM3, MCM4, MCM5, MCM6, MCM7, MDC1, MDN1, MECOM, MED20, MED22, MED27, MEIS1, MEIS2, MELK, MEOX2, MEST, METAP2, METTL13, MEX3A, MEX3B, MGME1, MIMS2, MINDY4, MIPEP, MIS18A,
MKI67, MLH1, MLLT1, MMP16, MND1, MORC2, MORN2, MOXD1, MPRIP, MRC1, MRFAP1, MRFAP1L1, MRGPRF, MRPL11, MRPL15, MRPL3, MRPL40, MRPL45, MRPL47, MRPL51, MRPS16, MRPS27, MRPS35, MRPS9, MRRF,
MRTO4, MSH2, MSH6, MSTO1, MTA2, MTCH2, MTCL2, MTFR2, MTG1, MTHFD1, MTTP, MUL1, MXRA5, MXRA8, MYBL1, MYBL2, MYH10, MYL6B, MYLK, MYO10, MYO1B, N4BP3, NACC1, NAP1L4, NASP,
NAT10, NBPF1, NCAPD2, NCAPD3, NCAPG, NCAPG2, NCAPH, NCBP1, NCOA2, NCOA5, NCS1, NDC80, NDST1, NDST3, NECTIN1, NEDD9, NEK2, NELFCD, NEO1, NES, NETO2, NEURL1B, NEXN, NFIL3, NFIX,
NFKBIB, NFYA, NIBAN1, NIF3L1, NIN, NME1, NNAT, NOL11, NOL12, NOL7, NOM1, NONO, NOP14, NOP56, NOP58, NOSTRIN, NPM1, NPY2R, NQO2, NR2F2, NREP, NRGN, NRK, NRM, NRP1,
NRROS, NSA2, NSD2, NSUN2, NT5C3B, NTAN1, NTM, NTSR1, NUAK1, NUBP2, NUCKS1, NUDT1, NUDT15, NUF2, NUP153, NUP35, NUP50, NUP62, NUP88, NUP93, NUSAP1, NUTF2, NVL, OAZ2, ODF2,
OGN, OLFML3, OR11H7, ORC6, OSGEP, OSR1, OVCA2, OXCT1, PA2G4, PABPN1, PACSIN2, PAF1, PAFAH1B3, PAICS, PAK1IP1, PAK4, PAPSS1, PAQR4, PARK7, PARP1, PARP2, PARPBP, PAXIP1, PBK, PBX1,
PCDH12, PCDH18, PCDHGA10, PCDHGA11, PCDHGB1, PCDHGB5, PCDHGB6, PCNA, PCNT, PCOLCE, PCSK7, PCYT1A, PDGFC, PDGFRA, PDK2, PDSS1, PDZRN3, PEBP1, PECAM1, PEG10, PES1, PEX26, PFAS, PFDN1, PGAM4,
PHACTR4, PHAX, PHB2, PHC1, PHF14, PHF19, PHF5A, PHGDH, PIGC, PIK3C2B, PIK3R1, PIK3R3, PIMREG, PINX1, PKD1L1, PKIB, PKMYT1, PKN1, PKP4, PLAGL1, PLCD3, PLEKHG2, PLEKHG3, PLK1, PLK4,
PLPPR4, PLRG1, PLVAP, PLXNA4, PMEPA1, PMM2, POC1A, POLA1, POLA2, POLE, POLE2, POLE3, POLK, POLR1A, POLR1B, POLR1E, POLR3B, POMT2, POP5, POSTN, PPCDC, PPIA, PPIL1, PPP1CA, PPP1R10,
PPP1R14B, PPP1R16B, PPP1R37, PPP1R8, PPP2CA, PPP4R1, PRADC1, PRC1, PRCC, PRDM4, PRICKLE1, PRICKLE2, PRIM1, PRKAG1, PRKAG3, PRKCA, PRKD2, PRMT5, PRMT6, PROC, PRPF19, PRPF38A, PRPF38B, PRPF4, PRR11,
PRR16, PRRX1, PRXL2B, PSIP1, PSMA2, PSMB1, PSMB2, PSMC1, PSMC2, PSMC3, PSMC3IP, PSMC5, PSMC6, PSMD1, PSMD11, PSMD3, PSME3, PSME3IP1, PSPC1, PSRC1, PTBP1, PTBP2, PTGER2, PTGS1, PTMA,
PTN, PTPRB, PWP1, PWWP3A, PXMP2, PYDC1, QRICH1, R3HCC1L, R3HDM1, RAB33B, RAB35, RAB36, RAB8A, RACGAP1, RAD23B, RAD51, RAD51AP1, RAD51D, RAD54B, RAD54L, RAI1, RAN, RANBP1, RANBP6, RASGRP3,
RASSF10, RAVER1, RBBP4, RBBP7, RBBP8, RBBP9, RBL1, RBM14-RBM4, RBM15B, RBM17, RBM3, RBM4B, RBM8A, RBMX, RBX1, RCAN1, RCC1, RECQL4, REEP4, REPS1, RFC2, RFC3, RFC4, RFC5, RFWD3,
RFX2, RGS3, RGS4, RHNO1, RHOB, RHOBTB2, RHOJ, RMI1, RMND1, RNASE1, RNASE3, RNASE7, RNASEH2A, RNF103-CHMP3, RNF144A, RNF20, RNF26, RNF34, RNF4, RNF40, ROBO1, ROGDI, RORA, ROS1, RPA3,
RPL15, RPL26L1, RPL35, RPL39L, RPL6, RPL7, RPL7L1, RPP25, RPS20, RPS4X, RPS6KA4, RPS6KB2, RPS7, RPSA, RPUSD1, RPUSD4, RRM1, RRM2, RRS1, RSRC1, RTL8B, RUNX2, RWDD2B, S100A10, S100A4,
SAAL1, SACK1D, SAE1, SAFB, SALL2, SAPCD2, SARNP, SARS1, SART3, SCAMP5, SCAND1, SCARA3, SCFD2, SCHIP1, SCPEP1, SDC2, SDC3, SDK1, SEC61A1, SEC61B, SELENOW, SEMA3A, SEMA3G, SEMA5A, SEMA6C,
SENP3, SEPHS1, SEPHS2, SEPTIN11, SEPTIN8, SERBP1, SET, SETBP1, SF1, SF3A1, SF3A3, SF3B1, SF3B2, SF3B3, SF3B4, SFPQ, SFRP1, SGO2, SGPL1, SGTA, SH2D5, SH3BP1, SH3BP4, SH3KBP1, SHCBP1,
SHE, SHMT1, SHPK, SHROOM2, SHROOM3, SIN3A, SIRPA, SIVA1, SKA1, SKA2, SKA3, SLC20A1, SLC25A15, SLC25A21, SLC25A3, SLC25A53, SLC2A4RG, SLC45A4, SLC4A2, SLC7A5, SLC8A1, SLCO2A1, SLIRP, SLITRK6, SLTM,
SMARCA2, SMARCC1, SMARCD1, SMARCE1, SMC1A, SMC3, SMC4, SMG7, SMIM10, SMIM10L1, SMIM29, SMOX, SMPD4, SND1, SNF8, SNRNP35, SNRNP40, SNRPA, SNRPC, SNRPD2, SNRPD3, SNRPE, SNRPG, SNTB1, SNX12,
SNX2, SNX22, SNX3, SNX5, SOAT2, SOCS2, SON, SOX11, SOX9, SPAG5, SPATA13, SPATS1, SPATS2L, SPC24, SPC25, SPDL1, SPPL2A, SPRED2, SPTA1, SPTAN1, SPTBN1, SRRT, SRSF1, SRSF2, SRSF3,
SRSF6, SRSF7, SRSF8, SSBP1, SSR2, SSRP1, ST13, ST3GAL1, ST6GAL1, STARD7, STEAP1, STIL, STIP1, STK39, STMN1, STMN3, STRBP, SUMF1, SUPT16H, SUPT6H, SUSD5, SUV39H1, SYNC, SYNCRIP, SYNE3,
SYNM, SYT12, SYTL2, SZRD1, TACC2, TACC3, TADA2A, TADA3, TAF15, TAF3, TAF9B, TAGLN2, TANGO6, TARBP2, TARDBP, TARS1, TCEAL1, TCF19, TCOF1, TCP1, TEAD2, TEDC2, TELO2, TENM3, TENM4,
TES, TEX261, TFDP1, TFIP11, TFRC, TGM4, THAP7, THEM4, THOC3, THOC5, THRAP3, THSD7A, TICRR, TIMELESS, TIMM10, TIMM17A, TIMM21, TIMM23, TIMM8B, TIMP2, TIPE1, TK1, TMEFF2, TMEM106C, TMEM119,
TMEM131L, TMEM14A, TMEM185B, TMEM200A, TMEM200B, TMEM201, TMEM237, TMEM273, TMEM35A, TMEM97, TMEM98, TMPO, TMPRSS4, TMSB15B, TMT1A, TNFRSF10D, TNFRSF19, TNNC1, TNPO3, TNRC18, TNRC6A, TNRC6B, TNS3, TOE1, TOMM22,
TOMM40, TOMM5, TONSL, TOP2A, TOPBP1, TOR1A, TP53, TP53BP2, TP53I3, TPGS2, TPM3, TPX2, TRA2A, TRA2B, TRAIP, TRAPPC2L, TRDMT1, TRERF1, TRIM24, TRIM26, TRIM66, TRIP13, TRIR, TRMO, TROAP,
TRPA1, TRPM6, TRRAP, TRUB2, TSHZ3, TSPAN17, TSPAN18, TSPYL5, TSR2, TSSK2, TSTD2, TTC1, TTC23L, TTK, TTYH3, TUBA1A, TUBA1B, TUBA1C, TUBB, TUBB2B, TUBB3, TUBB4B, TULP3, TUNAR, TXNL1,
TXNL4A, TXNL4B, TYMS, TZMP1, U2AF1, U2AF2, UBASH3B, UBB, UBE2C, UBE2E3, UBE2F, UBE2I, UBE2L3, UBE2S, UBE2T, UBE2V1, UBE4B, UBR7, UBTF, UHRF1, UMAD1, UMPS, UNC5B, UNG, UNK,
UPF3B, UQCC3, URB2, URM1, USP1, USP22, USP39, USP40, USP7, UTP14A, UTP4, VARS2, VASH2, VASP, VAT1L, VCL, VDAC3, VIM, VOPP1, VPS72, VRK1, VSIG10, VWF, WBP11, WDHD1,
WDR17, WDR4, WDR62, WDR7, WDR76, WDR91, WEE1, WLS, WRAP53, WSB2, WTAP, XPO7, XRCC2, XRCC5, XRCC6, XRN2, XTBD1, XYLB, XYLT1, YBX1, YLPM1, YTHDF2, YWHAE, YWHAH, YWHAQ,
ZBED1, ZBTB2, ZBTB46, ZC3H13, ZC3H15, ZC3H18, ZC3H4, ZC3HC1, ZCCHC14, ZDHHC3, ZDHHC6, ZEB2, ZFHX4, ZFP36L2, ZFTA, ZMYND10, ZNF107, ZNF180, ZNF189, ZNF207, ZNF26, ZNF268, ZNF300, ZNF326, ZNF346,
ZNF35, ZNF362, ZNF367, ZNF43, ZNF436, ZNF45, ZNF462, ZNF511, ZNF521, ZNF593, ZNF608, ZNF618, ZNF664, ZNF778, ZNF821, ZNF853, ZNG1E, ZW10, ZWINT
